Organism: Homo sapiens
Source: Harmonizome dataset LINCS L1000 CMAP CRISPR Knockout Consensus Signatures
Set type: gene perturbation
Association: gene-gene associations by differential expression of gene A following perturbation of gene B
Measurement: gene expression by L1000 assay

Increased expression (250):
XPO7 NVL CNPY3 PLK1 GAB2 CXCL14 RNF167 CACNA2D2 FLRT3 DEGS1 ERBB3 NKX2-1 BPHL CDCA4 THBS2 RETREG1 FUT1 FAM13A AOPEP PCBP1 EPCAM SHTN1 PIEZO2 FBP1 LDOC1
L1CAM RNPS1 FZD5 MAPKAPK3 GNAS BST2 WDR26 CALCA CSK RRS1 CTSC ETS2 UNC13B OAS3 AURKB CTSV SFTPB CDCA3 TUBB2B SEMA3B CDH1 SMC1A HOMER2 HNRNPD PHF10
DSG1 CRLF1 AHNAK2 DDR2 MX1 MYO1D COL9A3 PON3 LAMP3 DIPK1A PNN HNRNPA3 TCP1 PBX3 ACKR3 SF3B3 PMM2 EMP2 LMO3 CXADR LORICRIN LAMP5 CFB ACAT2 KHDRBS3
HAL IFRD2 DSC1 IFITM1 CDK18 SULF1 SFTPA2 NRN1 SRM UBE2E3 FUS WARS1 PTBP1 EXOC5 MAT2A SLIT2 KLK7 SF3B1 CD55 SH3BGRL3 FRS2 TCTA PER3 KLF6 DCLK1
MX2 SLCO3A1 TMEM45A VANGL1 TBCD SCUBE2 NELL2 NARS2 XPO6 PCCB RCN2 DAPK1 SPTSSA CD4 ATIC NAV2 NR5A1 RAPGEF5 LGALS3BP PTPN3 RGS5 CBFB PRPF8 MMP3 FBXO28
PKD1P1 RNASEH2A FAM120A NEK3 CD93 GRP TJP2 CNIH4 ALDOA ATP6AP1 AARS1 CISH AK2 COL9A2 STMN2 SYNE3 LEPROTL1 HPD SDC2 PGS1 NUDT9 HNRNPM PLAT IMPA2 ZNF536
IARS2 ADAMTSL3 SLC22A1 AFF1 SNRNP200 SLC29A1 TNFRSF10B SEMA4D BCLAF1 OGDHL MYBL2 GP1BB GART ANOS1 CSNK2B HNRNPUL1 CAD MYO1B ESRP1 IL16 ITGB2 ASH2L CCNI PSMF1 GSTT1
IFITM3 RET STC1 SORL1 SCNN1A CIT HPCAL1 NPIPA1 RAB17 CNBP ADAMTS1 DYNC1H1 PBK ENPP1 GLO1 IFITM2 ITGA4 OSBPL3 GAS2 SPP1 PTGER3 ACTB NUCLEOLIN UTRN TEX261
XPC CYP2B6 PNPLA3 ACTN4 CLNS1A GALNT2 ESRP2 ASF1B DKC1 DARS2 PCYOX1 CYB5R2 CENPF SARAF TNS1 SON TMEM214 BCAT2 LAPTM4B ZBED1 ODAM L1TD1 HYAL1 ALDOC SERINC5
WDR7 SNRPA TOP1 GBP1 HSP90B1 PXDN KCNS3 TPM4 PDCD4 RBM5 DFFA SLC5A6 AUTS2 NFATC2IP HNRNPA2B1 HNRNPH3 LILRA4 GDI1 MTUS1 ENO1 NR4A2 ADAR CD74 PIGC STOM

Decreased expression (247):
LTF, KRT19, MYBPC1, CSRP3, SERPINE2, ATP6V1D, KRT5, CSTA, METRN, HMGCS2, GNA11, S100P, RRAGD, TCN1, APOD, TTN, TMEM158, DLK1, DKK1, ANXA1, CLU, TNNT1, ACTA1, ALDH1A1, TIMM22,
HERPUD1, KRT13, PLK2, FXYD3, MYL2, MB, AKR1C3, LGALS3, MT1X, CRISP3, BASP1, DRC9, PPP1R3C, FTH1, HPGD, NAMPT, SRPX, PITX3, GABRP, SLN, IGFBP4, SCGB1D2, MMP7, S100A9, C1S,
ALDH1A2, KRT15, UCHL1, KLHL41, PDLIM5, MT1E, CKM, MSMB, SCAF4, CPA3, NRCAM, FABP5, FABP7, CD59, CXCL13, DUSP5, FEM1C, CNR1, TRIB2, H2BC5, CNN3, RHOBTB3, CYP1B1, DHRS2, PROM1,
MS4A1, GPM6B, SCGB2A2, G0S2, ADAM9, SMURF2, MXRA7, LGALS1, SAT1, MT1M, EIF5A, CHI3L1, APOBEC3G, SLC25A4, SCPEP1, GOLM1, EFHC2, CFD, ZNF91, FGFR3, MYL1, MYH2, HEPH, PEG3, VOPP1,
TPD52L1, TACSTD2, CD52, TRIM29, NUPR1, LOXL1, SLC15A2, NME5, PDE4DIP, CDC20, ZEB1, NFATC3, AKAP12, MYOT, GALC, SLC2A10, SLC1A3, PLCB1, BLVRB, ALOX5, FABP4, SNCA, H2AC8, MT1F, BTG1,
FHL1, ACTN2, CXCL8, CHI3L2, SPARCL1, TSPAN5, CRYAB, TBC1D31, SLC2A5, SPINK2, DDX3Y, TSPO, GALNT1, CAMK2N1, XYLT1, C1orf54, IGF2BP3, AKR1B10, LXN, PLTP, EMP3, SPRY2, CENPU, KCNJ16, PDLIM4,
PYROXD1, TSPAN7, GAS1, TWF1, SOD2, GALNT7, ACSL1, VAV3, GSAP, MAD2L1, HOPX, NIBAN1, TNNC1, VCAM1, HSF2, NPC2, TPSAB1, AKAP7, SLC38A1, BCL2A1, BBOF1, IER5, PTGER4, ARL4A, FSTL1,
MGST3, ANXA2P2, GOLGA8A, PKIG, P2RX5, TFPI, TPM3, RYR3, TNFSF10, ZBTB18, CLGN, SCN3A, CCND2, PDGFRA, SMPX, HS2ST1, PCOLCE2, GSDME, NDUFA3, ANKRD36, SERPINB2, GNG12, GSDMB, C1R, PBX1,
CADPS2, LDB3, PAQR3, ING2, NPL, F3, TCEAL9, COCH, SCGB2A1, GJA1, GLUL, PNMA1, SPOCK1, NUDT11, CD83, ZBTB10, PERP, EFNB2, AZGP1, CD38, TOB1, SGK1, EIF1AY, AOC1, SLC35D1,
COX11, ZNF652, HSPA2, SERPINF1, CXCL12, MAP1LC3B, DES, MYBPC2, GPRC5B, PENK, NDUFA6, MYOM2, TNNC2, SLC6A8, IRS2, CCNG2, DSG3, CCDC69, PDLIM3, COL6A2, STATH, CHRDL1

Gene set: CD3D
CD3d molecule, delta (CD3-TCR complex). The protein encoded by this gene is part of the T-cell receptor/CD3 complex (TCR/CD3 complex) and is involved in T-cell development and signal transduction. The encoded membrane protein represents the delta subunit of the CD3 complex, and along with four other CD3 subunits, binds either TCR alpha/beta or TCR gamma/delta to form the TCR/CD3 complex on the surface of T-cells. Defects in this gene are a cause of severe combined immunodeficiency autosomal recessive T-cell-negative/B-cell-positive/NK-cell-positive (SCIDBNK). Two transcript variants encoding different isoforms have been found for this gene. Other variants may also exist, but the full-length natures of their transcripts has yet to be defined. [provided by RefSeq, Feb 2009] (NCBI Entrez Gene Database, 915)
Link: https://ncbi.nlm.nih.gov/gene/915
